# CPC015 NPC 24H-fluvastatin-10.0

Organism: Homo sapiens
Source: Enrichr library LINCS L1000 Chem Pert
Set type: genes differentially expressed after treatment with a drug or compound
Resource: https://clue.io/

Up-regulated or higher (46):
- ABL1 (ABL proto-oncogene 1, non-receptor tyrosine kinase)
- ADO (2-aminoethanethiol dioxygenase)
- AKR7A2 (aldo-keto reductase family 7 member A2)
- ANKRA2 (ankyrin repeat family A member 2)
- ANKRD12 (ankyrin repeat domain 12)
- APEH (acylaminoacyl-peptide hydrolase)
- APMAP (adipocyte plasma membrane associated protein)
- ARMH3 (armadillo like helical domain containing 3)
- ASXL2 (ASXL transcriptional regulator 2)
- B3GNT3 (UDP-GlcNAc:betaGal beta-1,3-N-acetylglucosaminyltransferase 3)
- B4GALT3 (beta-1,4-galactosyltransferase 3)
- CACYBP (calcyclin binding protein)
- CCKBR (cholecystokinin B receptor)
- CDC14B (cell division cycle 14B)
- CDC20 (cell division cycle 20)
- CDK1 (cyclin dependent kinase 1)
- CDK2 (cyclin dependent kinase 2)
- CDS2 (CDP-diacylglycerol synthase 2)
- CFAP45 (cilia and flagella associated protein 45)
- CFH (complement factor H)
- CIZ1 (CDKN1A interacting zinc finger protein 1)
- CLN3 (CLN3 lysosomal/endosomal transmembrane protein, battenin)
- CLPX (caseinolytic mitochondrial matrix peptidase chaperone subunit X)
- CLTA (clathrin light chain A)
- CR2 (complement C3d receptor 2)
- CRISP3 (cysteine rich secretory protein 3)
- CRK (CRK proto-oncogene, adaptor protein)
- CYP2A7 (cytochrome P450 family 2 subfamily A member 7)
- DHRS7 (dehydrogenase/reductase 7)
- DNAJC9 (DnaJ heat shock protein family (Hsp40) member C9)
- DYNC1LI1 (dynein cytoplasmic 1 light intermediate chain 1)
- EFCAB11 (EF-hand calcium binding domain 11)
- EIF1AX (eukaryotic translation initiation factor 1A X-linked)
- EPAS1 (endothelial PAS domain protein 1)
- GNG5 (G protein subunit gamma 5)
- GPRASP3 (G protein-coupled receptor associated sorting protein family member 3)
- GRWD1 (glutamate rich WD repeat containing 1)
- HLA-DRA (major histocompatibility complex, class II, DR alpha)
- HNRNPH2 (heterogeneous nuclear ribonucleoprotein H2)
- MSH6 (mutS homolog 6)
- NOTCH1 (notch receptor 1)
- RAD50 (RAD50 double strand break repair protein)
- RPL39L (ribosomal protein L39 like)
- SPP1 (secreted phosphoprotein 1)
- STAMBP (STAM binding protein)
- TMEM230 (transmembrane protein 230)

Down-regulated or lower (23):
ACTL7A AGER AVEN CALU CCL18 CGA CHD7 CORO1A CTSZ CYLD DYNC1LI2 EID1 EPS8 LSR NFATC4 NPBWR2 NR0B2 NR2F6 OGFRL1 PMP22 PNLIPRP2 PROM1 SMNDC1
